CRCGN013_HEPG2_24H:O19
Homo sapiens, Harmonizome dataset Carcinogenome Chemical Perturbation Carcinogenicity Signatures

(e)-3h-indol-3-ylidenemethanol 21.2 um perturbation at 24 h in HEPG2 (Carcinogenome)

Set type: small molecule perturbation
Association: gene-small molecule perturbation associations by differential expression of gene following small molecule perturbation
Measurement: gene expression by L1000 assay

Increased expression (16):
NOTCH1, MEF2C, DNMT3A, BZW2, TREM1, RPP38, MAPKAPK2, LRP10, PPARG, SFTPB, CHN1, PACSIN3, NUDT9, SLC35E2B, PEX11A, ADRB2

Decreased expression (22):
- LDHD (lactate dehydrogenase D)
- ST6GALNAC2 (ST6 N-acetylgalactosaminide alpha-2,6-sialyltransferase 2)
- CASP7 (caspase 7)
- CCDC86 (coiled-coil domain containing 86)
- CD320 (CD320 molecule)
- PIK3R4 (phosphoinositide-3-kinase regulatory subunit 4)
- PKIG (cAMP-dependent protein kinase inhibitor gamma)
- SLC5A6 (solute carrier family 5 member 6)
- CCP110 (centriolar coiled-coil protein 110)
- TM9SF3 (transmembrane 9 superfamily member 3)
- CAB39 (calcium binding protein 39)
- KDM3A (lysine demethylase 3A)
- RPS5 (ribosomal protein S5)
- PEG10 (paternally expressed 10)
- TLCD3A (TLC domain containing 3A)
- ZW10 (zw10 kinetochore protein)
- GNAS (GNAS complex locus)
- TCTN1 (tectonic family member 1)
- NGRN (neugrin, neurite outgrowth associated)
- ALDH7A1 (aldehyde dehydrogenase 7 family member A1)
- LOC124907782 (dual specificity protein phosphatase 22)
- TEX10 (testis expressed 10)
